# YAP1 OE human GSE50490 sample 1436

Organism: Homo sapiens
Source: Enrichr library Gene Perturbations from GEO
Set type: genes differentially expressed after knockdown, knockout, mutation or overexpression of the named gene
Resource: http://www.ncbi.nlm.nih.gov/geo/

Up-regulated or higher (396):
ANKRD33, LOXL4, HYOU1, KRT4, PLAAT1, DHRS7, MYO1D, CBLN4, KRTAP17-1, ANKRA2, PEX5, TMEM139, MYOM1, TSPAN3, DOCK11, MBP, IQSEC1, RNU6ATAC, DLL3, INHBE, SELENBP1, SNHG6, JPH1, SOX4, PRPS1,
MFGE8, CHN2, ANXA13, PDXK, DOT1L, CX3CL1, HSD17B8, MAP6D1, PPIC, CAPN2, SPDEF, ACOT9, TOB1, CAVIN2, MTURN, C5, RPRM, CTDSPL, ARSL, ERGIC3, TDRD3, NEB, CPE, ADM, TTC8,
RNF103, PPARGC1A, DDIT3, BEST2, TAX1BP3, EZR, ASGR1, BCL2L1, MOCOS, TMEM120A, HPCA, EIF3F, BRI3, JUP, OLFML2B, CAPN5, VPS37D, DHRS3, RAMP1, B2M, MTARC2, LMCD1, RBMS2, ALB, PPP1R14A,
SLC66A3, STARD10, BDKRB2, NYNRIN, UBE2J1, LAMA4, LAMB2, IER5, KRT8, ALDH6A1, ALDH2, BNIP3L, PHGDH, MYL12B, MIMS2, DYRK4, CNN3, PSMB8, LARP6, EFNA1, EVA1A, ITPR3, TMEM98, GSTO2, CYTL1,
SPON1, NAAA, S100A4, MICAL1, C1orf115, DKK3, PRODH2, CTSV, LAMC1, ANO1, GABRR1, STING1, AJUBA, IGDCC4, PRSS3, GADD45A, ZFP90, ANKS1A, MIS18A, TMEM158, CGN, SPSB3, TMEM9, SVOP, VSTM2L,
HS1BP3, CYP3A5, NPC2, OLFML3, PRUNE2, VIPR1, NPEPL1, NDRG1, ANXA2P3, GALM, RUSF1, MSLN, CBLB, NHSL3, TMEM51, HCFC1R1, SLC12A2, RPRML, VAMP5, HCP5, COMMD7, ZNF217, GCAT, CD24, CPVL,
ACBD7, TMEM258, KLHL24, LAMTOR2, SRPX, C9orf152, NINL, STAT2, PLAC8, TCEA3, PPIB, DAAM1, PRMT2, PLPP1, DISP1, TMED10, CST3, DDIT4, PTGDR2, ABCA1, RIOK3, ZMIZ1, FCGBP, UBE2Q2, IGFBP6,
HACD1, SEPTIN3, GPBAR1, DUSP23, COL16A1, SLC2A3, SMAD3, HLA-H, TRIM2, MUC13, YBX2, IGFBP2, AVPI1, FANCA, CRACR2B, ANXA4, GMDS, EFNB3, TRAM1, DEFB1, NCKAP5L, SLC8B1, CITED2, TCEA2, GNG10,
CERS2, RDH5, BEX2, TMEM74, PAM, TMEM176A, F10, RRAGD, REP15, PNPLA7, PLCL2, CAVIN1, AP1M2, RILPL1, ANG, PCED1B, TTR, ASAP3, NXPH1, SLC49A4, TAGLN2, SESN3, COQ8A, TSPAN4, CTSA,
C1orf105, EXOC3L4, HLA-G, RENBP, MYLK, AKR7A3, FRZB, CCN2, HLA-E, LIPA, ELAPOR1, TK1, ACTG2, IFI6, KLHL35, PAPSS2, MFAP4, NUCB2, ITGA1, GSTA5, HLA-F, ERGIC1, GUCA2A, BGN, TAGLN3,
DLEU2, RHBDF1, SCD, SLC1A5, SH3BGRL3, SUMF1, PARP14, SYBU, TBC1D2, ABCG1, DECR1, PPFIBP2, SLC1A7, AKR1B1, DPM3, TXNIP, NEURL1B, STRADB, SLC39A11, SNCAIP, CAPN9, EPHA2, MYOF, MDK, FNDC5,
TFF3, TSC22D3, NNAT, P2RX4, WNT4, TPP1, S100P, ERP27, LINC00261, GALK1, SPINK4, PRODH, TGIF2, SLC44A3, KDELR3, CRTC3, PIK3AP1, CD52, CA11, IRF6, RNASET2, HLA-B, FAM174B, GLI3, MMP11,
PFDN6, OSBPL10, FAM43A, ECHDC3, MAMSTR, ACP2, HSPA2, ELF3, PHYH, KCNJ6, HBB, CDH11, FLNB, SCG3, ZDHHC14, TSKU, WFS1, TBC1D9, ACSL1, GLT8D2, TBC1D2B, TNFRSF12A, ARMCX1, SAT2, PXDN,
NREP, MEP1B, FKBP11, GOLGB1, PGM1, YPEL5, OCIAD2, NINJ1, LHPP, TSPAN7, TP53INP2, GBP2, HEPACAM2, PEPD, COMMD3, FFAR2, EID2, IDH2, RHBDD2, LUM, CTDSP2, TMEM205, IRF2BP2, KLHDC8B, CD82,
ENC1, CELF3, REEP6, GRAMD1A, CD99, ROGDI, SLC35D4, TNS3, IFI27L2, GRN, TMT1A, SPINT2, CNN2, RHBDL3, CDCA7L, RNF207, ITM2C, IFFO1, STYXL1, DLL1, RAB26, HYI, GUCA2B, PRR15L, OPTN,
RCOR2, TRIP6, PPP1R15A, ACAA1, VASN, S100A10, NUAK1, LAMA5, TMT1B, MS4A8, LGALSL, ARID5B, SOCS3, DNAJB6, SLC40A1, GLMP, ELOVL2, TAP1, ASNS, LGALS3BP, CDH15

Down-regulated or lower (204):
ZBTB42, SSNA1, DLX1, NOL11, JADE2, AMY1C, RNVU1-7, MASTL, PUM3, PBDC1, BPIFB4, SSTR2, NHERF1, NFKBIA, PRRX2, WDR25, ANO3, TIPARP, HSD17B7, CYP1B1, CHMP2B, ME1, MBTD1, ABCC2, SOAT1,
PDSS1, PMAIP1, BLZF1, H2BC11, ZNF576, PASK, ID2, GCNT3, SRRM2, CHRNB4, BCL3, SOSTDC1, AMD1, MGP, AMBN, EXOSC4, FERMT3, CADM2, MRPS34, CHFR, TTF2, ARSJ, PLEKHH3, NSUN4, LIMCH1,
TDRD1, VRK1, SNORA73B, ANXA10, ATOH8, NIPA1, LINC00294, SLC9A2, SNORA10, CAPRIN2, KIFC2, SHTN1, VPS37A, RINT1, SNORD11, RNA5S9, FAM20B, SNORA25, SBF1, RFX1, ID1, CBR3, KIF1A, MRPL57, PHLDA2,
LCMT2, DARS2, SCG2, BCYRN1, PSMD12, SH2B3, POLR3G, SNORD80, STX1A, H2BC4, KCTD9, ITPKA, LDLR, VMA12, MB21D2, CLMP, LRRC28, MAPK13, METAP2, ITCH-IT1, PSME3, SPATA2L, SERPINE2, TRNP1, SNORD12C,
G6PD, NR1H4, CBFB, H2BC8, POLD1, H1-2, FGFR3, CABP7, PCSK1, LOC100128288, NIP7, GDF15, ID3, MIOS, GPATCH4, RPUSD1, LXN, NUP188, NOP56, IGFBP3, BAG2, ZNF738, SLCO4A1, PLIN5, PHACTR2,
LRRC31, NAA10, LRRFIP1, GCLM, LOC100134868, NTSR1, BLMH, YRDC, CPNE4, RANGAP1, IGF1R, E2F2, NQO1, HBA1, CARMIL2, NUCLEOLIN, NCS1, CHD5, LMOD3, FABP5, PTBP3, HHEX, ALDH3A1, TRMT1, PSME4,
HBA2, ALPP, SNORA61, CGNL1, SPPL2A, RMDN3, SSBP4, PTGS2, F3, CISD2, MAP3K5, OMA1, ZNF860, SLC27A2, ERRFI1, SEMA6A, CEP85, GALNT14, DHRS2, FAM174A, TMEM106A, FAM168A, MBD4, ESCO2, LYAR,
GREM1, DNAJC22, SPIRE1, IKBKG, NQO2, RNU1-3, NDUFAF6, MALL, RNU1-1, FKBP14, SLC71A3P, XRCC4, PRPH, TEDC2, CAMSAP2, ITPK1-AS1, SMCR5, TIPIN, RRM2, MEPCE, OLFM3, TXNRD1, TRA2B, CRIP2, CHMP4C,
MAGT1, MAFG-AS1, PIGX, ICMT

Study: GSE50490
